Organism: Homo sapiens
Source: Harmonizome dataset DeepCoverMOA Drug Mechanisms of Action
Set type: drug perturbation
Association: gene-small molecule associations by differential expression of gene following small molecule perturbation
Measurement: protein expression by mass spectrometry

High expression (96):
KSR2, MYH7B, B4GALNT1, MARCHF7, MYO7B, ADCY10, SHANK3, ALDH1L2, SAMTOR, ZC3H12C, C12orf60, WWC3, LRRC7, BCL2L12, ZNF226, IL6ST, ESAM, LSM10, KCTD12, ABCA13, TTN, TRIM39, STYK1, CALHM2, CCNDBP1,
PRKCH, MTMR3, KDM4D, DENND5A, FZD7, FBXL17, PGS1, B2M, KMT2B, YPEL5, REV3L, PDGFA, RPS26, TMEM222, ADGRG6, ACTBL2, LARP6, NR1D2, KLHL23, LRRC8B, PIWIL2, NDFIP2, HELQ, TMEM39B, ALKBH7,
FAM241B, PIP4P2, CCDC85B, DNAH2, ZSCAN26, MCF2L, ERI3, RASA2, LRIG3, EEF2KMT, CCDC117, DGKE, RNF139, CTDSP1, SLC6A9, CREBZF, RAB36, FBXO46, RNF138, SON, TMEM87B, SLC35A4, KLHL15, ADM, IL10RB,
ZNF101, KIAA0825, PTMS, CHMP4C, PROS1, SYTL3, CEP63, BCL3, ZNF526, ZFP30, DOHH, MPZL2, PKM, SESN1, CLN3, ENC1, HYKK, IFT70A, TRIM23, CIAO1, MBOAT2

Low expression (99):
DNAH6, MSRB2, ELAPOR2, MYO18B, H2AC18, RALGAPA1, ZNF236, LYSMD2, B3GNT3, H2BC26, SAXO6, MED8, NFKBIE, ASAP3, DAP, RBKS, TMPPE, CASP10, TMT1A, ZMYND19, MPV17L2, MYORG, PSEN2, TMEM231, DERPC,
TACSTD2, TSLIG1, DPYSL2, FAM107B, PDE4DIP, TAF6L, ADPRH, MYBPC1, DUSP22, PHLDB3, LUC7L2, GVINP1, ZNF513, ALDH8A1, MCEE, PMS2, SIKE1, NDEL1, RGS3, MAPKBP1, CD63, SPAG17, COX19, CALU, PITX2,
NCKAP1L, FARP1, BLOC1S5, CETN1, RAMAC, RMDN2, JPT2, DPY19L4, CIB1, HIF1A, MYOM2, SMARCC2, SIX5, CUEDC2, FAT3, PSAP, SPTBN5, TMEM248, AMACR, OTUD5, SLC38A7, QTGAL, TGFB1I1, IGF1R, ENSA,
TULP4, FAM117A, PON3, SLC25A28, F2RL1, FOXP1, ADIRF, PTPRD, TMCC1, ADSS1, NR1H2, LSM5, JARID2, ARG2, MBP, ZNF532, KLHDC3, COMTD1, ZFP64, KLF2, DDAH2, ZNF503, CNTRL, CACNA1E

Set: Pirenzepine
Link: https://pubchem.ncbi.nlm.nih.gov/compound/4848
